Digitoxin-2.75 mg/kg in Corn Oil-Rat-Heart-1d
Rattus norvegicus, Enrichr library DrugMatrix

Set type: genes differentially expressed in rat or human cells and tissues after a compound
Resource: https://ntp.niehs.nih.gov/drugmatrix/

Up-regulated or higher (307):
Ndufb8, Gars1, Tln1, Marcksl1, Tnni3, Abcc6, Gng8, Tmem38a, Bola3, Rnpep, Clu, Gjd2, Akr1a1, Ptp4a3, Spink8, Ctdsp1, Mrps25, Psmb3, Dlc1, RT1-Da, Cryab, Myadm, Orm1, Crat, Adra2b,
Psmd11, Polr2c, Desi2, Vegfb, P4hb, Npm1, Isg20l1, Col6a3, Atp5mf, Id3, Pdk1, Asic3, Agl, Tuba1b, Prph, Herpud1, Bsg, Notch1, Rrad, Hmga2, Anxa5, Adra1b, Bcr, Ldhb, Srsf5,
Lrrfip2, Mrps5, Fam111a, Atp5mc1, Lgals1, Rpl39, Lrrc41, Nr3c1, Txlnb, Mybpc3, Hhatl, Wbp2, Trir, Rela, Usp2, Schip1, Ckm, Rpl6, Cavin3, Numa1, Brd2, Ppp1cc, Sptbn1, Nfyc, Isoc2b,
Ybx1, Arl1, Coq10a, Acadvl, Ak3, Arhgap8, Maf1, Plcg1, Sult1e1, Slc25a4, Pcsk6, Gypc, Psmc4, Hspb7, Tle5, Napg, Ndufb10, Puf60, Tnfrsf12a, Tmem212, C20h6orf136, Hrc, Cox17, Ptgis, Mylk3,
Jun, Obscn, Psma1, Dennd5a, Hacd1, Gnb1, Trim63, Rab8b, Tpsb2, Flna, Phldb1, Map1a, Zeb1, Fhl2, Atp5f1a, Timp2, Nptxr, C17h6orf62-ps1, Ppp2r1b, Smtn, Rps6, Bag6, Slc25a20, Rab3a, Sycn,
Tjp1, Map2k5, Nrbp2, Septin2, Akt2, Grn, Tob2, Mims1, Ccn2, Psmd3, Ltbp4, Smyd2, Dazap1, Pts, Chrna1, Shank3, Pln, Fh, Mrps18b, Cd63, Pdrg1, Per1, R3hdm2, Cspg4, Csrp1,
Tubb4b, Atp5po, Plxnd1, Rnf10, Tprg1l, Fth1, Calm3, Prdx1, Arhgap21, Serping1, Ryr2, Idh3a, Tpm4, Hspb6, Timp4, Samm50, Penk, Git1, Ankrd9, Dsp, Ndufs7, Alpk3, Crebbp, Baz1b, Ehd1,
Trak2, Vapb, Ppp1r18, Hcrtr2, Naxe, Lix1l, Rps11, Phlda3, Lamtor1, Nedd8, Phospho1, Lamp1, Hipk2, Gda, Golga4, Nisch, Trip10, Cd36, Isyna1, Agpat1, Nedd4, Usp5, Kcnk3, Idh3g, Coa5,
Rtn2, Atp5f1d, Tns1, Cox6a2, Aoc3, Isca2, Dcx, Acads, Ppp2ca, Cavin1, Copz1, Itgb1bp2, Ypel3, Pth2r, Oxa1l, Git2, Acta2, Slc4a3, Trim72, Col4a1, Adamts1, Jup, Rpl10a, Ehd2, Nipsnap1,
Hspb8, Bach1, Plxnb1, Tcea3, Rasl10b, Gatad2b, Ddx1, Ucp2, Pecam1, Mbd3, Arf5, Mmp15, Ppp1r14c, Vim, Rps17, Cisd3, Inha, Isca1, Eif4a1, Myh9, Tmem50b, Fkbp1a, RGD1561181, Rangrf, Vps29,
Rpl29, Klc2, Ddi2, Uqcc1, Lrp1, Slc6a8, Adamtsl4, Nudt3, Pfdn1, Sdhb, Pmvk, Dram2, Map3k12, Rps3a, Sae1, Slpi, Bag3, Clic5, Got2, Cope, Mcrip2, Fech, Plec, S100a1, Col6a1,
Numb, Fabp4, Trim28, Pnrc1, Acta1, Ndufa10l1, Cavin2, Rai14, Cbx6, Dennd4b, Atp5pb, Col5a1, Ccr5, Fgf9, Tpt1, Kdelr1, Csrp3, Rpl32, Ppp1ca, Khk, Uqcrh, Fbxw11, Prdx2, Dhrs1, P4ha2,
Ppp3r1, Slc25a3, Stmp1, Anapc2, Ivd, Cdh13, Hspa8

Down-regulated or lower (292):
Dnajc9, Mlip, Cpt1b, Urod, Rbm39, Sulf2, Sec11c, Alkbh3, Gfm1, Ppp1r3c, Rpl10, Rbbp7, Tspan3, Mtus1, Tacr1, Tmed9, Trappc13, Hnrnpk, Sod1, Fundc1, Kank1, Ndufb11, Coq3, Hrg, Sdhd,
Tspan12, Ankrd10, Vdac3, Ddx6, Clpx, Ibsp, Tppp3, G0s2, Csde1, Acaa2, Dnpep, Sypl1, Arl6ip5, Txnip, Phb2, Churc1, Ubl3, Cdc42, Ywhah, Dlat, Ndufa3, Alas2, Spop, Dusp7, Acadm,
Zfp410, Dcn, Ldhal1, Htra3, Sparcl1, Cr1l, Sorbs2, C1qbp, Bag2, Tfrc, Baat, Mcee, Smad5, Snrnp27, Hprt1, Cox8b, Acat1, Mrps12, Slc4a1ap, Chpt1, Kmt2b, Inpp5a, Stt3b, Nek7, Ppp2cb,
Pcbp1, Skic8, Cul3, Rps19, Fyttd1, Bud31, Mrfap1, Rps8, Tcf4, Cox7b, Rtl8a, Snw1, Son, Acadl, Selenof, Arl8b, Tsc22d4, Palm2akap2, Sh3bgr, Park7, Guk1, Atp6v0e2, Smim7, Arf4, Dync1i2,
Bzw2, Plpp3, Fahd2a, Ccl6, Kcnt1, Pde4dip, Zc3h15-ps3, Sub1, Rab6a, Timm21, Mrpl41, Ciao2b, Acot13, Ldha, Acss2, Actr10, Uba2, Nme2, Ankrd13c, Mrps35, Ppp1cb, Dusp2, Auh, Vdac2, Ybx3,
Tmem65, Tnni3k, Rin2, Snx5, Nlgn2, Rbis, Rpsa, Babam2, Timm8a1, Sorbs1, Ttc1, Selenoh, Tcp1, Ccng1, Rps20, Anp32e, Chst10, Secisbp2l, Mpc1, Zfand6, Mef2a, Tnfsf12, Tceal8, Pgam1, Rab5if,
Wdr1, Vps51, Klhl41, Rack1, Klc1, Cxxc5, Cfap20, Pgap6, Decr1, Atp5mc2, Lman1, Tmem11, Pacc1, Atp5mc3, Scp2, Pmpca, Wdr13, Retsat, Psmc1, Mdh1, Cav1, Ptpn11, Mrps30, Bpnt1, Irf2bpl,
Atp5f1c, Mfn2, Kiaa1191, Mgp, Rbm8a, Ptcd3, Pklr, Ppfibp1, Tsen34, Pabir1, Mrpl15, Cycs, Mrpl43, Nfib, Fhl1, Atp1b1, Glod5, S100a16, Klf9, Ndufb5, Mrps23, Ddx50, Ndufb7, Fbxo9, Ddc,
Gclm, Psmc2, Araf, Itga7, Dnaja2, Lage3, Ube2b, Cops2, Mtx2, Ndufaf8, Gnao1, Ccnd2, Ap1s2, Btbd1, Rpl23, Vegfa, Mmp14, Wdr83os, Inhbe, Anpep, Aldh6a1, Hmgn3, Sdcbp, Stard7, Adprhl1,
Cs, Folr1, Psma6, Uqcrc2, St3gal6, Calm2, Sgcb, Polr2f, Ccz1, Igfbp5, Bcap31, Timm23, Mrps7, Cdc50a, Hk1, Usp14, Slc30a9, Mrps16, Sparc, Ppargc1a, Adsl, Gtf2h5, Depp1, Apoo, RGD1564906,
Use1, Glul, Wsb2, Rnase4, Cidea, Hmgn1, Mtmr2, Qki, Rps10, Chmp5, Tagln2, Clcn1, Plpbp, Hibadh, Ccdc141, Hspe1, Serbp1, Ltap1, Ube2j2, Timm10, Mrps33, Ndufa5, Sert1, Gabarap, Psma5,
Efr3a, LOC690109, Afg3l2, Pccb, Arl2bp, Ivns1abp, Kgd4, Gspt1, Txn1, Mphosph8, LOC494529, Nexn, Gbe1, Immt, Ankmy2, Adora3, Dstn
